# Map2K1 Langerhans Histiocytosis Immunodeficient GSE153831 1

Organism: Homo sapiens
Source: Enrichr library RNAseq Automatic GEO Signatures Human
Set type: genes differentially expressed between conditions of a GEO RNA-seq study

Up-regulated or higher (250):
ACE, ADGRE2, ADGRE3, ADGRG3, AKAP4, ALAS1, ALOX5AP, ANGPTL4, AP1S2, APOC3, AQP2, AQP3, AREG, ARHGAP18, AVPR1A, AXL, B3GNT6, BCL2A1, BHLHE40, BMERB1, BPI, BRAF, BTG2, CA4, CALY,
CAMK1, CAPN2, CARD19, CARNS1, CAV1, CCL5, CCND1, CD276, CD3D, CD44, CD52, CD69, CD8B, CD9, CDCP1, CDH2, CDKN1A, CDKN2A, CDKN2B, CELA2A, CITED1, CKLF, CLDND1, COL1A1, COL7A1,
CORO2B, CPNE5, CR1, CR1L, CREB3L1, CREB3L3, CSRNP1, CXCL8, CYP11A1, CYP19A1, CYTIP, DCSTAMP, DDIT4, DLK1, DMRTA1, DNAJB8, DRD2, DUSP2, DUSP6, ECE1, ECM1, EGR1, EGR3, EGR4, EMP1,
EPHB6, EPS8, EPS8L3, EREG, ETV1, FAIM2, FAM131B, FASLG, FCRLB, FILIP1L, FOLR1, FOS, GABRQ, GDF15, GFPT1, GJA5, GPR3, GZMB, HBE1, HCST, HEPH, HEY1, HGD, HGF, HK2,
HNF4A, HPCAL1, HTRA1, IER2, IER3, IL1B, IL33R, INHBA, ITGA11, ITGA5, ITGAX, ITGB4, JUNB, KIFC3, KRT15, KRT18, KRT19, KRT73, KRT79, KRT81, KRT86, LAMB3, LAPTM5, LAT, LCP2,
LINGO1, LRP10, LRRC4B, LRRC8B, LRTM2, MAMLD1, MB, MCL1, MLLT11, MMP10, MMP14, MMP19, MPZL3, MUC12, MYEOV, MYLK, NAB2, NCR3, NDFIP2, NES, NFKBID, NIBAN2, NPR1, NPY, NR5A2,
NRP1, NT5E, NTRK3, NTS, OCSTAMP, PAQR5, PCDHGC3, PDLIM4, PDLIM7, PHETA1, PHF24, PHLDA1, PHLDA2, PHOX2A, PI4K2A, PLEK2, PNPLA1, PORCN, PRF1, PRG2, PRSS2, PRSS22, PRSS30P, PTGS1, PTGS2,
PTK2B, PTP4A3, PTPRH, RAB27B, RAI14, RAMP1, RASA1, RASD1, RASD2, RASL12, RDH10, RGCC, RGS16, RHOC, RP11-465B22.3, RTL9, S100A16, SACK1G, SARDH, SCG2, SELENOM, SEPTIN10, SERPINB2, SERPINE1, SERTAD1,
SFRP4, SH2D2A, SH3BGRL3, SH3TC1, SIGLEC12, SLC20A1, SLC27A3, SLC2A3, SLC3A2, SLC6A6, SLC7A5, SLC9A7P1, SMOX, SNPH, SOWAHC, SPINT1, SPOCD1, SPRY2, SPRY4, SQSTM1, STARD4, STC1, STK17B, SYNJ2, SYP,
TAGLN3, TIMP1, TM4SF5, TMC6, TMCC3, TNF, TNFRSF12A, TNFRSF18, TNFRSF4, TNFSF18, TNNT1, TP53I11, TRAC, TRBC2, TRIB1, TRIB3, TUBA4A, UCN2, UPP1, VASH1, VEPH1, WI2-1896O14.1, ZFP36L1, ZNF683, ZYX

Down-regulated or lower (250):
ABC7-42404400C24.1, ABCA7, ABCB10, ABHD14A, AC104534.3, ACADS, ACSS1, ADA, ADA2, ADD2, ADISSP, AHSP, ALAD, ALDH1A1, ALDH2, ALDH4A1, ALDH7A1, ALYREF, ANKRD7, ANKRD9, AOAH, APOC1, APOE, ARHGEF11, ARL2,
ASAH1, ASRGL1, ATP7B, AVEN, BAALC, BCL11A, BCL7A, BLNK, BLVRA, BLVRB, BRI3, BRI3BP, C1QTNF4, C9orf43, CA8, CACNA2D3, CASP6, CAT, CCR2, CD302, CD36, CDCA7, CDH1, CEBPA, CEMP1,
CFD, CHKA, CHPT1, CHST13, CNKSR3, CNRIP1, COL24A1, CPA3, CPB1, CPT1A, CPVL, CRTAP, CTNNBIP1, CUTA, CXADR, CXCR4, CYBRD1, CYTL1, DENND10, DEPTOR, DGCR6L, DHRS11, DIS3L, DLC1, DSTYK,
DUS1L, E2F2, ELANE, EMID1, EPCAM, ERG, F13A1, F8A1, FAM171A1, FAM178B, FAM53B, FAM89A, FBLN2, FCGRT, FES, FOXJ1, FOXRED2, FREM1, FZD2, GAB1, GAD1, GAS6, GASK1B, GCAT, GM2A,
GP1BB, GPAM, GPBAR1, GPR183, GRK4, GTF2IP1, GYPC, HACD1, HDAC7, HEXD, HLA-DMB, HYAL3, ICA1, ICAM4, IFFO1, IGFBP7, IGLL1, IL5RA, KANK2, KCNH2, KCNQ5, KIF13A, KIT, KLF1, KLHL23,
LAMP5, LDB1, LGR4, LMO4, LRFN4, LRRCC1, LSS, MAN2A2, MAP4K1, ME3, MGLL, MLXIP, MPEG1, MPST, MSRB3, MT-CO3, MUC1, MXD4, MYB, MYCN, NAA38, NAGLU, NAIP, NENF, NEU3,
NFE2, NFIA, NKG7, NME4, NMNAT3, NMU, NREP, OBSL1, OGN, OSBPL1A, P2RY8, PAFAH1B3, PARD6A, PBX1, PCSK4, PCSK9, PDLIM1, PEBP1, PGBD1, PKIG, PKLR, PLBD1, PLCG1, PLEKHG1, PLGLB2,
PLXNB1, PLXNC1, PNMT, PPM1H, PPT2, PRDX2, PRKAR2B, PRKX, PRSS57, PTGER3, PXMP2, QARS, QDPR, RAB32, RAVER2, RFX5, RHAG, RNASE6, RNASEH2B, RNF144B, RP11-468E2.1, RTKN2, RYR3, S100A4, S100A8,
S1PR4, SAC3D1, SAMD13, SERPINB10, SGK3, SLC12A7, SLC1A3, SLC25A20, SLC25A21, SLC25A29, SLC26A2, SLC39A3, SLC44A4, SMIM10, SOD2, SORL1, SOX4, SPIN2B, SPNS2, SPPL2B, SPTBN2, STEAP3, STMN1, SYNGR1, TERT,
TESMIN, THOC6, THRA, TIFAB, TLCD4, TLE1, TLE5, TMEM160, TMT1A, TP53INP1, TST, TUBGCP5, UBASH3A, USP13, WFDC1, ZBED3, ZBTB16, ZCCHC18, ZDHHC2, ZEB2, ZFP36L2, ZNF219, ZNF33A, ZNF33B, ZSCAN16

Study: GSE153831
